Gene set: GSE110178 4 V 7 TRANYLCYPROMINE MOUSE (part 2 of 2)
Species: Mus musculus
Database: Enrichr library RummaGEO DrugPerturbations 2025
Study: GSE110178
Set type: genes differentially expressed after treatment with a drug or compound
Resource: https://rummageo.com/

Down-regulated or lower (1599):
2510039O18Rik, Aacs, Abca7, Abcb6, Abcc1, Abcd1, Abcd2, Abcg1, Abhd5, Abi3, Abtb1, Acaa2, Acad10, Acadm, Acads, Acadvl, Acap1, Acap3, Acly, Aco1, Aco2, Acot11, Acot13, Acot7, Acot9,
Acox1, Acox3, Acp3, Acp6, Acsl1, Acsl5, Acss1, Acta2, Actn1, Actn4, Actr1a, Acy1, Acy3, Ada, Adam15, Adamts17, Adamtsl2, Adamtsl4, Adck2, Adcy7, Adgre5, Adgrg3, Adgrg7, Adgrl4, Adipor1,
Adissp, Adprh, Adss1, Aebp1, Afap1, Aff1, Aff2, Afmid, Agfg2, Aggf1, Ago4, Agps, Ak2, Akip1, Akna, Akr1b1, Alas1, Aldh1a3, Aldh1b1, Aldh1l1, Aldh2, Aldh4a1, Aldoa, Aldoc, Alox5ap,
Alpk1, Als2cl, Ampd2, Ampd3, Amz1, Anapc11, Anapc13, Anapc5, Angpt1, Ankrd28, Ankzf1, Anp32a, Antkmt, Antxr2, Anxa2, Anxa3, Anxa5, Aoah, Ap2s1, Ap5b1, Ap5z1, Apaf1, Aplf, Apln, Aplp2,
Apmap, Apobr, App, Appl2, Arel1, Arf3, Arfgap1, Arhgap15, Arhgap19, Arhgap27, Arhgap31, Arhgap4, Arhgap45, Arhgdib, Arhgef18, Arhgef6, Arid3a, Arl11, Arl16, Arl8a, Armc8, Arpc1b, Arpc4, Arrb1, Arrb2,
Arrdc1, Arsa, Arsb, Dok1, As3mt, Asap1, Asdurf, Asns, Atad2, Atf4, Atf5, Atg101, Atg16l2, Atg7, Atg9a, Atg9b, Atp11b, Atp1a3, Atp1b1, Atp2a3, Atp6v0c, Atp6v1b2, Atp8a1, Rad54l, Atxn7l1,
Aup1, Aurka, B2m, B3galt4, B3gnt8, B4galnt1, B4galt6, Bace1, Bag1, Baiap3, Bak1, Bambi, Bcat2, Bckdha, Bcl2l12, Bcl7b, Bcs1l, Bdh1, Becn1, Bhlha15, Bhlhe41, Bin3, Birc2, Birc5, Bltp3b,
Blvrb, Bmal1, Bmx, Borcs8, Bphl, Bpifc, Brap, Brd2, Brd7, Bri3bp, Brk1, Brms1, Brpf1, Btbd8, Btf3, Btk, C2cd2l, C8g, Cables1, Cacfd1, Cacna1f, Calu, Camk1, Camk1g, Camkk2,
Camta1, Cant1, Capn1, Capns1, Card19, Cass4, Casz1, Cbr1, Cbx2, Cbx4, Cbx6, Cbx8, Cc2d1b, Ccdc167, Ccdc22, Ccdc32, Ccdc69, Ccdc85a, Ccdc88b, Ccm2, Ccm2l, Ccn3, Ccnb2, Ccno, Cd14,
Cd24a, Cd276, Cd300a, Cd300lf, Cd37, Cd84, Cdc14a, Cdc42ep3, Cdc45, Cdca2, Cdca3, Cdca8, Cdh23, Cdhr4, Cdk19, Cdk2ap2, Cdk5, Cdk5rap3, Cdk9, Cdpf1, Cds2, Cdt1, Cebpa, Cebpb, Cebpd,
Cebpe, Cela1, Celsr3, Cenpu, Cenpx, Cep128, Cep131, Cep164, Cerk, Cfap57, Cfp, Chd1l, Chd5, Chd9, Chmp1a, Chmp2a, Chpf2, Chst1, Chst12, Chtf18, Cited4, Ckap2l, Cldn15, Clec12a, Clec5a,
Clic4, Cln6, Cmtm6, Cmtr1, Cmtr2, Cndp2, Cngb1, Cnksr3, Cnn2, Cnpy2, Cnpy3, Coa3, Coa4, Coasy, Cog2, Col11a2, Col4a2, Colec12, Colgalt1, Comt, Coro1a, Coro1b, Coro7, Cotl1, Cpne2,
Cptp, Cracr2b, Creb3l2, Creg1, Crtc1, Crtc2, Cryz, Cs, Csf1r, Csk, Csnk2b, Cst7, Cstb, Cstf1, Ctdnep1, Ctdsp1, Scp2, Ctdsp2, Ctnnbl1, Ctsa, Ctsb, Ctsg, Ctsz, Cuedc2, Cul9, Cxcr4,
Cyba, Cyld, Cyrib, Cysltr1, Cyth1, Cytip, Dab1, Dapk3, Dars1, Dazap2, Dbnl, Dbp, Dclk3, Dclre1b, Dctn1, Dctn6, Ddhd1, Ddost, Ddx28, Ddx54, Decr2, Degs2, Dennd11, Dennd1a, Dennd1c, Dennd2d,
Dennd3, Depdc1b, Deptor, Derl3, Dgat1, Dgat2, Dgka, Dgkd, Dgkg, Dgkz, Dhcr24, Dhdds, Dhrs7, Dhrs7c, Hrh2, Dhx58, Dhx8, Dio2, Dlat, Dleu7, Dmac2, Dnajc6, Dnmt3l, Dock1, Dock2,
Dock3, Dock5, Dock9, Dok2, Dok3, Dolpp1, Dop1b, Dpp3, Dpp8, Dpp9, Dpy19l3, Dpy30, Dstn, Dtx3l, Dus1l, Dxo, Dym, Dync2i2, Dync2li1, E2f1, E2f8, Ebf1, Ebi3, Ece1, Ech1,
Echs1, Edc3, Ednra, Eef1a1, Eef2, Eepd1, Efemp2, Efhd2, Egln1, Ehbp1, Ehbp1l1, Ehd1, Ehd4, Lbp, Ehmt1, Eif3d, Eif3h, Eif3k, Eif4ebp1, Eif4ebp2, Elane, Elf1, Elovl1, Elovl7, Emc1,
Emilin1, Eml3, Emp3, Eng, Enpp4, Entpd1, Entpd7, Entrep3, Epn1, Ero1b, Erp29, Esd, Ethe1, Ets1, Evi2b, Evl, Exoc6, Exoc6b, Ext2, Extl1, F10, F7, Fads6, Fam107b, Fam120a,
Fam167b, Fam174a, Fam43a, Fam53c, Fam98c, Fbf1, Fbxl2, Fbxo31, Fbxo7, Fcho1, Fdps, Fen1, Fermt3, Ferry3, Fes, Fgd3, Fgd4, Fgf10, Fgl2, Fhip1a, Fhip1b, Fibp, Fkbp14, Fkbp1b, Fkbp5,
Fkbp8, Fkbpl, Flii, Flna, Flot1, Flot2, Flvcr1, Fmo5, Fnbp1l, Foxk1, Foxl3, Frat2, Fry, FTL, Fuca2, Fxyd1, Fxyd5, Fxyd7, Fzd3, G6pdx, Gabrg3, Gadd45a, Gak, Galc, Galm,
Galns, Galnt12, Galnt18, Galnt2, Gamt, Gapdh, Gapt, Gars1, Gas7, Gatd1, Gba1, Gbe1, Gca, Gclm, Gdf7, Gga1, Ggta1, Galt, Gid4, Git2, Gjb3, Gla, Glce, Glis3, Glmp, Glrx,
Glt1d1, Gltp, Glyr1, Gm2a, Gmfg, Gmip, Gna12, Gngt2, Gnl2, Gnpat, Gnpda1, Golph3l, Got2, Gpalpp1, Gpank1, Gpd1l, Gpr132, Gpr157, Gpr160, Gpr84, Gps2, Gpsm2, Gpsm3, Gpx1, Gpx3,
Gpx4, Gramd1a, Grhpr, Grina, Grn, Grpel1, Gsdmd, Gstcd, Gsto1, Gusb, Gsr, Gypc, Gys1, Gzf1, H1f0, H2az2, Hadha, Hagh, Hal, Haus8, Hcfc1r1, Hcls1, Hcst, Hdac10, Hdac6,
Hdac7, Hebp1, Helb, Hemk1, Hexa, Hip1r, Hjurp, Hk1, Hk3, HLA-DMA, Hmga1, Hmox2, Hnmt, Hnrnpll, Hnrnpul1, Cpd, Hoxb3, Hoxb4, Hps1, Hps4, Hps6, Hs1bp3, Hsd11b1, Hsd17b10, Hsd17b11,
Hsd17b14, Hsd17b8, Hsdl1, Hsdl2, Htatip2, Htr2a, Htra2, Hvcn1, Dap, Idh1, Idh2, Ifi30, Ifih1, Ifnar2, Ifngr1, Ift140, Igf1, Igsf6, Ikbkb, Ikbke, Ikzf1, Il15ra, Il16, Il1r2, Il1rl2,
Il21r, Il6ra, Ilf2, Ilk, Impa2, Incenp, Ino80b, Inpp5e, Inpp5j, Inpp5k, Ints12, Ints15, Ints4, Ints9, Ipo8, Iqce, Iqgap3, Iqsec1, Irag2, Irak3, Irak4, Irf1, Irf2bp2, Irgq, Itgam,
Itgb2, Itih5, Itm2b, Itpripl2, Izumo4, Jade2, Jak1, Jarid2, Jdp2, Jmjd8, Jup, Kalrn, Kansl1, Kat14, Katna1, Kcnab2, Kcng2, Kcnh5, Kcnh7, Kcnj2, Kctd1, Kdelr2, Kdelr3, Kdg4, Kdm1a,
Kdm2b, Keap1, Khk, KIAA0040, KIAA0930, Kif15, Mpp1, Kif21b, Kif23, Kif2c, Kif3a, Klc4, Klf13, Klf3, Klhl21, Klhl36, Klhl6, Kremen1, Kxd1, Lamb3, Lamp1, Lamtor2, Lamtor5, Larp4b, Lasp1,
Lbh, Lbr, Lcp2, Ldha, Ldlrap1, Lfng, Lgals3bp, Lhfpl1, Lhpp, Limd2, Limk1, Lipe, Lipg, Llgl2, Lman1, Lman2, Lmf1, Lnx2, Lonp1, Lonrf1, Lpcat1, Lpcat2, Lpgat1, Lpin1, Lrrn4,
Lrig1, Lrp10, Lrpprc, Lrrc14, Lrrc25, Lrrc47, Lrrk2, Lsm4, Lst1, Lta4h, LTO1, Ly6e, Ly9, Lyl1, Lyst, M6pr, Macir, Macrod1, Maf1, Man1a, Man1c1, Man2a1, Man2b1, Man2b2, Map1lc3b,
Map2k7, Map3k1, Map3k10, Map3k4, Map4k2, Map4k5, Map9, Mapk1, Mapk14, Mapk3, Mapk4, Mapk7, Mapkapk3, Mark2, Mast3, Matk, Mccc2, Mcee, Mcemp1, Mcf2l, Mcfd2, Mcm3ap, Mcm6, Mcmbp, Me2,
Med9, Mefv, Megf9, Meis1, Metrn, Mfn2, Mfng, Mfsd1, Mfsd6, Mgam, Mgll, Mgme1, Mgrn1, Mgst2, Mgst3, Mia3, Mib2, Mid1ip1, Miga1, Mindy1, Mink1, Mip, Mlh3, Mlxipl, Mmut,
Mob2, Mob3a, Mob3b, Mocos, Mogs, Mon1b, Morc3, Mospd3, Mpc1, Mpnd, Mpo, Mppe1, Mpst, Mpv17l2, Mre11a, Mrpl19, Mrpl24, Mrpl36, Mrpl51, Mrpl52, Mrpl54, Mrps18a, Mrtfa, Msra, Msrb1,
Mag, Mtarc2, Psap, Mtf1, Mtfr2, Mthfsd, Mtm1, Mtmr14, Mtmr3, Mtss1, Mtus1, Mtx2, Mvb12b, Mvd, Mvk, Mvp, Mxd1, Mybl2, Mydgf, Myl10, Mylk, Myo1d, Myo1f, Myo7a, Mzf1,
N4bp2l1, Naaa, Nacc2, Nadk, Naglu, Nagpa, Naif1, Napsa, Nars1, Nat8l, Nav2, Nbeal2, Ncapd3, Ncf1, Ncf2, Ncf4, Ncoa2, Ncstn, Ndufaf3, Ndufb3, Ndufb5, Ndufs1, Ndufv3, Nebl, Necap2,
Nedd9, Neil3, Nelfe, Nell1, Nemp1, Net1, Neurl1a, Nfam1, Nfe2, Nfe2l2, Nfrkb, Nherf1, Nhsl2, Nicol1, Nin, Ninj1, Nkiras2, Nln, Nlrc4, Nlrc5, Nlrp12, Nlrx1, Noct, Nod1, Nod2,
Myc, Nop53, Nostrin, Npc2, Npl, Nploc4, Nr2c2ap, Sf1, Nrg1, Nrg2, Nrg4, Nrp2, Nsmce2, Ntpcr, Nubp2, Nucb2, Nudt15, Nudt16, Nudt18, Nudt4, Nup160, Nup50, Nup62, Oat, Ogdh,
Ogfod2, Ogfod3, Opa1, Optn, Orai1, Orm1, Ormdl2, Os9, Osbp, Osbpl1a, Osbpl2, Ostf1, Otud5, Otulinl, Oxa1l, P2rx1, P2rx3, P4hb, Pacs1, Padi4, Pafah1b3, Paox, Paqr5, Paqr7, Parl,
Parp10, Parp14, Parvg, Pbxip1, pc, Pcbp3, Pcdha8, Pcif1, Pck2, Pcolce2, Pctp, Pcyox1, Pcyt1a, Pdcd4, Pdcd6, Pde7a, Pde8a, Pde9a, Pdia4, Pdk1, Pdlim2, Pdxk, Pecam1, Peli2, Pex11b,
Pex26, Pfdn5, Pfkp, Pfn1, Pgcka1, Pgd, Pglyrp1, Pgm1, Pgp, Phactr2, Phaf1, Phb2, Phf19, Pi16, Pias4, Pif1, Piga, Pigq, Pigs, Pik3ap1, Pik3cb, Pik3cd, Pik3r2, Pim1, Pin4,
Pip4k2b, Pip5k1c, Pitpnm1, Pkm, Pkn1, Pak1, Pla2g4a, Pla2g4f, Pla2r1, Plac8, Plagl2, Plbd2, Plcb2, Plcg2, Plcxd2, Pld4, Plekha2, Plekha8, Plekhf1, Plekhg1, Plekhg3, Plekhm1, Plekho1, Plin2, Plin3, Plod1,
Plpp5, Plppr3, Plxna2, Plxnd1, Pmf1, Pmm2, Pmvk, Pnkp, Pnpla2, Pnpla7, Pnpo, Poc1a, Poc1b, Pold4, Polg, Polr1g, Pomgnt2, Pon3, Pot1a, Pou2f2, Ppm1f, Ppm1g, Ppm1h, Ppm1k, Ppm1m,
Ppp1ca, Ppp1r18, Ppp1r21, Ppp1r3b, Ppp2cb, Ppp2r3a, Ppp2r5a, Ppp6r1, Ppt2, Prdx5, Preb, Prelid1, Prex1, Prickle3, Prkacb, Prkag1, Prkag2, Prkcb, Prkcd, Prkcz, Prkra, Prmt5, Prrc1, Prss16, Prss57,
Prtn3, Psd4, Psma5, Psmb2, Psmb8, Psmb9, Psmc1, Psmd10, Psmd5, Psme3ip1, Psmf1, Pstpip1, Ptgir, Ptgr1, Ptk2b, Ptpn1, Ptpn21, Ptpn22, Ptpn6, Ptprt, Ptpru, Ptrh1, Pttg1, Pttg1ip, Pwwp2b,
Pwwp3a, Pxk, Pmp22, Pxylp1, Pycr1, Pygl, Pygo2, Qdpr, Qrfp, Qsox1, R3hcc1, Rab11fip3, Rab11fip4, Rab17, Rab1b, Rab24, Rab27a, Rab31, Rab32, Rab3d, Rab3gap2, Rab4b, Rab5c, Rab8a, Rabac1,
Rac2, Rad23a, Rad51b, Rae1, Ralb, Ralbp1, Ramp1, Ranbp10, Rapgef5, Rapgef6, Rapsn, Rasa2, Rasgrp2, Rassf1, Rassf5, Raver1, Rbm14, Rbm15, Rbm20, Rbm33, Rbpj, Rcsd1, Rec114, Rell1, Relt,
Retsat, Rfxank, Rgcc, Rgs14, Rgs8, Rhob, Rhobtb1, Rhof, Rhog, Rhoj, Rhou, Rilpl2, Rin3, Rinl, Riok1, Ripk1, Ripor2, Rmnd5b, Rnasel, RNASET2, Rnd1, Rnd3, Rnf157, Rnf166, Rnf19b,
Rnf217, Rnf31, Rnpepl1, Rogdi, Rpia, Rpl11, Rpl13, Rpl17, Rpl18a, Rpl26, Rpl3, Rpl32, Rpl36al, Rpl4, Rpl6, Rpl8, Rplp0, Rps10, Rps17, Rps25, Rps3, Rps4x, Rps6ka1, Rps9, Rpusd4,
Rrp1, Rsbn1, Rspo1, Rspry1, Rsu1, Rtcb, Rtf2, Runx1, Rusc1, Rxra, Rxrb, S100a1, S100a11, S100a8, S1pr3, Samd9l, Sapcd2, Sash1, Sbf1, Sbno2, Scamp2, Cd36, Scly, Scml4, Sdc2,
Sdf2l1, Sdf4, Sdhd, Sdr39u1, Sdr42e1, Sec14l1, Sec24d, Sel1l, Selenom, Selenon, Sem1, Sema4a, Sema4b, Sema6b, Sephs2, Sla, Septin1, Septin11, Septin6, Septin8, Sergef, Sesn1, Setdb1, Sfxn1, Sfxn3,
Sgms2, Sgpp1, Sgsh, Sh2b1, Sh3bgrl3, Sh3bp1, Sh3kbp1, Sh3pxd2b, Sh3rf1, Sh3tc1, Sharpin, Shmt2, Shtn1, Sidt2, Sigirr, Sik1, Sipa1, Sipa1l1, Sipa1l2, Sipa1l3, Sirpa, Sirt3, Sirt6, Sirt7, Six1,
Ski, Slc13a2, Slc16a3, Slc17a9, Slc18a1, Slc19a1, Slc20a1, Slc25a1, Slc25a10, Slc25a12, Gda, Slc25a22, Slc25a29, Slc25a39, Slc25a44, Slc25a45, Slc26a1, Slc26a6, Slc27a1, Slc27a4, Slc28a1, Slc2a3, Slc32a1, Slc35b2, Slc35c1,
Slc35d2, Slc35e1, Slc36a4, Slc37a1, Slc39a3, Slc39a4, Slc40a1, Slc43a2, Slc48a1, Slc66a2, Slc68a1, Slc7a7, Lat2, Slc8b1, Slco3a1, Slco4a1, Slpi, Slu7, Slx9, Smad3, Smarca2, Smarcal1, Smarcc2, Smarcd2, Smim24,
Smpd1, Smpdl3a, Snai3, Snap47, Snapc2, Snapc5, Sncaip, Snrk, Snx12, Snx14, Snx15, Snx20, Snx7, Snx9, Soat1, Xdh, Sord, Sorl1, Sort1, Sos2, Sowahc, Sp100, Spata13, Spata2l, Sphk2, Spi1,
Spidr, Spint2, Spmip4, Spout1, Spry1, Sqor, Srbd1, Srgap2, Srp68, Srrd, Srxn1, Ssbp3, St14, St7, Stambpl1, Stard4, Stard8, Stat1, Stat2, Stat6, Stc2, Stk10, Stk16, Stk24, Stk4,
Stkld1, Stom, Stoml1, Stt3b, Stx2, Stx5a, Stx7, Stx8, Stxbp5, Sufu, Sun2, Surf4, Susd1, Svip, Swap70, Syf2, Syngr2, Synj2, Sytl1, Tacc3, Tada2b, Taldo1, Tap1, Tap2, Tapbp,
Tapbpl, Tapt1, Tars2, Tax1bp1, Tbc1d10c, Tbc1d13, Tbc1d17, Tbc1d22a, Tbc1d2b, Tbc1d8, Tbkbp1, Tbxas1, Tcirg1, Tcn2, Tdrd7, Tent5a, Tesk2, Tex2, Tfec, Tfip11, Tgfb1, Tgfbr2, Tgm2, Thap11, Thap7,
Thbs1, Themis2, Thra, Thy1, Tifa, Tifab, Timm10b, Timp2, Tinagl1, Tk1, Tkt, Tlcd2, Tle5, Tle6, Tm7sf2, Tm7sf3, Tm9sf4, Tma16, Tmbim6, Tmc4, Tmco4, Tmem106c, Tmem108, Tmem120a, Tmem131l,
Tmem156, Tmem179b, Tmem229b, Tmem234, Tmem242, Tmem248, Tmem273, Tmem40, Tmem62, Tmem63a, Tmem79, Tmem86a, Tmem98, Tmem9b, Tmsb4x, Tmx4, Tnfaip2, Tnfaip8l1, Tnfrsf14, Tnfrsf1a, Tnfrsf1b, Tnfrsf8, Tnfsf13, Tnfsf14, Tnip1,
Tnk2, Tom1, Tom1l2, Tomm34, Top3b, Tor1a, Tor4a, Tpcn1, Tpi1, Tpra1, Tprn, Tpx2, Trabd, Tradd, Traf3, Traf3ip3, Trak1, Trak2, Trappc10, Trappc5, Trappc6a, Trappc9, Treml2, Trerf1, Trim14,
Trim45, Trim6, Trim65, Trim8, Trip10, Troap, Tsc22d4, Tsen54, Tsfm, Tspan14, Tspan32, Tspoap1, Tst, Ttk, Ttc21b, Ttc39c, Ttc7, Ttc7b, Tuba8, Tubb4b, Twf2, Tyk2, Tyrobp, Uaca, Uap1l1,
Uba7, Ubald2, Ubash3a, Ube2a, Ube2d1, Ube2f, Ube4a, Uck2, Uckl1, Ucp2, Unc119, Unc13c, Unc13d, Unc93b1, Uqcrb, Uqcrc1, Uqcrc2, Uqcrfs1, Urod, Usb1, Use1, Usf1, Vac14, Vash2, Vasp,
Vcam1, Vegfa, Vgll4, Vit, Vps18, Vps26b, Vps26c, Vps28, Vps35l, Vps51, Vsir, Was, Wbp1, Wbp11, Wdfy1, Wdfy2, Wdhd1, Wdr24, Wdr5, Wdr81, Wdr90, Wwp2, Xbp1, Xrcc5, Xtbd1,
Ythdf2, Ywhah, Zbtb11, Zbtb7a, Zc2hc1a, Zc3h13, Zc3h18, Zc3h3, Zcchc14, Zcchc3, Zfp516, Zfp526, Zfp652, Zfyve27, Zmynd8, ZNF395, Znhit1, Zscan29, Zwilch
